LPCAT3
Homo sapiens, Harmonizome dataset CM4AI KOLF21J CRISPRi Gene Perturbation Atlas

lysophosphatidylcholine acyltransferase 3.  (NCBI Entrez Gene Database, 10162)

Set type: gene perturbation
Association: gene-gene perturbation associations by differential expression of gene A following perturbation of gene B
Measurement: gene expression by RNA-seq

Increased expression (233):
ABCC3, SHC2, PRL, NOL3, RSPO3, ASPA, DIRAS3, GYPE, CC2D2B, ZNF185, SLC9C2, HORMAD2, SERPINE3, TRIM15, MYO7B, PARP3, CHRND, SLC26A4, ALOX15, IGFL3, BTN1A1, SPINK4, PPBP, NANOS3, RFPL3,
BSX, TNFRSF9, SNAI2, NRSN1, TMEM184C, HIGD1C, WFDC11, PSD2, TSSK1B, TMEM52B, IRX3, GPD1, CYP4B1, PFKFB1, STAP1, C9orf153, LGI1, CRYGN, TRUB1, TAS2R19, MPL, SLC39A12, MYO1G, SP6, PRR29,
KIF11, SPEGNB, ST6GALNAC2, TYROBP, RAX2, ALX4, C20orf202, TBC1D3B, ACSL5, PAPOLB, OR52E6, GCSAM, MCHR1, DDC, GOLGA6L7, CPNE8-AS1, SPMIP8, NPIPA6, C20orf204, H3-7, SMIM31, SERTM2, TRIM75, MINAR2, MRM2,
ARL14EPL, TRPA1, TEX53, PTPRH, POMC, CAPN14, IZUMO1, DDX43, CPED1, TBX20, P2RY8, GPR6, HLF, NXPE2, CYP2F1, IDO2, ARHGAP15, IL1R1, PLB1, MS4A13, CDSN, FOXI2, C1QTNF9, SLAMF8, PGP,
GZMA, ELF4, VWC2L, FNDC8, KLF1, WFDC1, WFDC8, HPX, CLEC4C, MAB21L3, FAM209B, HCLS1, MCCD1, LMOD3, QNG1, C11orf91, KLHL1, LRRC46, CCL25, KCNK3, IGFBP3, RAD21L1, GRIN1, TUBA8, LCT,
ADAM8, LYG2, ALOXE3, CDRT15L2, SLC38A8, DCT, LRRC25, LGALS14, DEFB135, SLA, ZDHHC3, PLA2G5, GOLGA8R, UPK2, SLC6A20, DLX2, SIGLEC11, DNAJB13, CA5A, KLK5, KLK4, FSHR, SLCO2B1, ABCB1, ITGB3,
C7orf33, HTR1B, ITGAM, SERPIND1, TTC36, DNAJC22, IFNK, PTGDR, ATP6V0D2, GRAPL, ANKRD2, ANKRD31, PTPN7, TSKS, TGM6, ADAM29, PLGLB1, AOC1, ALAS2, SOX30, ZP2, DNAH8, KCNK15, ANGPTL3, AQP1,
HEPACAM, FRAS1, DGKH, COL17A1, GRM2, TRAIP, TXK, SNCG, UBAP2, GOLGA8H, STXBP5L, C7orf78, NOX4, SACK1F, TRAPPC10, MAPK14, FAM168A, GPATCH2L, NAP1L5, DHX35, PNPLA6, FRMD3, TRIM26, SLC25A42, FBXO21,
MMP9, THAP8, VPS33B, LIG3, HS2ST1, MYO9B, THAP3, ATP6V1H, USP13, SRGAP2C, NCAPH2, TCF15, CGGBP1, TAF5, XRCC5, RUMY2, TBC1D20, ATG4B, EXOSC8, LHFPL3, CDKAL1, SAYSD1, KIF1C, RHBDF2, HLA-A,
NFKBIZ, TNFAIP8L2-SCNM1, ZSWIM6, CCDC124, CLIP2, ZNF333, ARPC1A, CIC

Decreased expression (121):
- PTH2R (parathyroid hormone 2 receptor)
- BLOC1S3 (biogenesis of lysosomal organelles complex 1 subunit 3)
- CCDC63 (coiled-coil domain containing 63)
- SMIM17 (small integral membrane protein 17)
- CXCL17 (C-X-C motif chemokine ligand 17)
- ATP10A (ATPase phospholipid transporting 10A (putative))
- TMED2 (transmembrane p24 trafficking protein 2)
- FZD2 (frizzled class receptor 2)
- SEC14L6 (SEC14 like lipid binding 6)
- ARRDC3 (arrestin domain containing 3)
- SPMIP4 (sperm microtubule inner protein 4)
- LNPEP (leucyl and cystinyl aminopeptidase)
- PABIR1 (PP2A Aalpha (PPP2R1A) and B55A (PPP2R2A) interacting phosphatase regulator 1)
- BEND6 (BEN domain containing 6)
- ZNF286A (zinc finger protein 286A)
- MROH9 (maestro heat like repeat family member 9)
- C2 (complement C2)
- HEPHL1 (hephaestin like 1)
- CHRNB4 (cholinergic receptor nicotinic beta 4 subunit)
- FXYD2 (FXYD domain containing ion transport regulator 2)
- NLRP2 (NLR family pyrin domain containing 2)
- PPP1R3D (protein phosphatase 1 regulatory subunit 3D)
- GABRG1 (gamma-aminobutyric acid type A receptor subunit gamma1)
- BMP8A (bone morphogenetic protein 8a)
- NOS2 (nitric oxide synthase 2)
- MMP28 (matrix metallopeptidase 28)
- CD164L2 (CD164 molecule like 2)
- TPM4 (tropomyosin 4)
- TENT5C (terminal nucleotidyltransferase 5C)
- SLC22A1 (solute carrier family 22 member 1)
- ADPRH (ADP-ribosylarginine hydrolase)
- SP140 (SP140 nuclear body protein)
- SOX21 (SRY-box transcription factor 21)
- SLC26A7 (solute carrier family 26 member 7)
- SPAM1 (sperm adhesion molecule 1)
- NCMAP (non-compact myelin associated protein)
- AZGP1 (alpha-2-glycoprotein 1, zinc-binding)
- OR2AG2 (olfactory receptor family 2 subfamily AG member 2)
- MEI1 (meiotic double-stranded break formation protein 1)
- CA4 (carbonic anhydrase 4)
- PRH1-TAS2R14 (PRH1-TAS2R14 readthrough)
- EPHA5 (EPH receptor A5)
- TMEM253 (transmembrane protein 253)
- CDC42EP5 (CDC42 effector protein 5)
- ETNPPL (ethanolamine-phosphate phospho-lyase)
- NUTM1 (NUT midline carcinoma family member 1)
- CYP2C18 (cytochrome P450 family 2 subfamily C member 18)
- RANBP3L (RAN binding protein 3 like)
- WBP11 (WW domain binding protein 11)
- APBB3 (amyloid beta precursor protein binding family B member 3)
- KCTD19 (potassium channel tetramerization domain containing 19)
- GRIN3B (glutamate ionotropic receptor NMDA type subunit 3B)
- FNDC5 (fibronectin type III domain containing 5)
- CPZ (carboxypeptidase Z)
- UPK1B (uroplakin 1B)
- STAB2 (stabilin 2)
- TM4SF19 (transmembrane 4 L six family member 19)
- APOB (apolipoprotein B)
- NBPF8 (NBPF member 8)
- TMEM154 (transmembrane protein 154)
- CNTNAP3 (contactin associated protein family member 3)
- CHST6 (carbohydrate sulfotransferase 6)
- INTS6 (integrator complex subunit 6)
- SUGT1 (SGT1 assembly cochaperone of MIS12 kinetochore complex)
- TMEM186 (transmembrane protein 186)
- CDS1 (CDP-diacylglycerol synthase 1)
- RCHY1 (ring finger and CHY zinc finger domain containing 1)
- PNCK (pregnancy up-regulated nonubiquitous CaM kinase)
- ARL11 (ARF like GTPase 11)
- PLAT (plasminogen activator, tissue type)
- PRDX6 (peroxiredoxin 6)
- PARS2 (prolyl-tRNA synthetase 2, mitochondrial)
- PPP1R16A (protein phosphatase 1 regulatory subunit 16A)
- OXCT1 (3-oxoacid CoA-transferase 1)
- CFAP92 (cilia and flagella associated protein 92 (putative))
- PCDHB3 (protocadherin beta 3)
- LIN37 (lin-37 DREAM MuvB core complex component)
- MED23 (mediator complex subunit 23)
- OGFOD2 (2-oxoglutarate and iron dependent oxygenase domain containing 2)
- DGKQ (diacylglycerol kinase theta)
- C4orf46 (chromosome 4 open reading frame 46)
- EFCAB7 (EF-hand calcium binding domain 7)
- GPHRB (golgi pH regulator B)
- HDAC6 (histone deacetylase 6)
- BRAT1 (BRCA1 associated ATM activator 1)
- DNAH17 (dynein axonemal heavy chain 17)
- TMTC4 (transmembrane O-mannosyltransferase targeting cadherins 4)
- CMC4 (C-X9-C motif containing 4)
- PTGES2 (prostaglandin E synthase 2)
- REC8 (REC8 meiotic cohesin complex component)
- BORCS6 (BLOC-1 related complex subunit 6)
- ZCWPW1 (zinc finger CW-type and PWWP domain containing 1)
- ANGPTL4 (angiopoietin like 4)
- STK24 (serine/threonine kinase 24)
- ICE2 (interactor of little elongation complex ELL subunit 2)
- DYNLT1 (dynein light chain Tctex-type 1)
- KDM2A (lysine demethylase 2A)
- YTHDF1 (YTH N6-methyladenosine RNA binding protein F1)
- YIPF1 (Yip1 domain family member 1)
- TUBGCP2 (tubulin gamma complex component 2)
- WFDC2 (WAP four-disulfide core domain 2)
- ZNF302 (zinc finger protein 302)
- ACAD10 (acyl-CoA dehydrogenase family member 10)
- BORCS5 (BLOC-1 related complex subunit 5)
- PCBP4 (poly(rC) binding protein 4)
- VPS41 (VPS41 subunit of HOPS complex)
- OFD1 (OFD1 centriole and centriolar satellite protein)
- PTCH2 (patched 2)
- LRRC37B (leucine rich repeat containing 37B)
- ZFAT (zinc finger and AT-hook domain containing)
- RO60 (Ro60, Y RNA binding protein)
- SMIM10L1 (small integral membrane protein 10 like 1)
- TCF25 (TCF25 ribosome quality control complex subunit)
- DSEL (dermatan sulfate epimerase like)
- MIDEAS (mitotic deacetylase associated SANT domain protein)
- UBE2V1 (ubiquitin conjugating enzyme E2 V1)
- PFDN6 (prefoldin subunit 6)
- THAP2 (THAP domain containing 2)
- DNER (delta/notch like EGF repeat containing)
- SIRAL2 (SIR2 antiphage like 2)
- ERMP1 (endoplasmic reticulum metallopeptidase 1)
